Gene list: Dabrafenib_MIA PaCa-2
Species: Homo sapiens
Database: Harmonizome dataset Tahoe Therapeutics Tahoe 100M Perturbation Atlas
Description: Dabrafenib perturbation in MIA PaCa-2 cell line (Tahoe Therapeutics)
Set type: drug perturbation
Association: gene-drug perturbation associations by differential expression of gene following drug perturbation
Measurement: gene expression by RNA-seq

Increased expression (100):
VIM, HSP90AB1, MACF1, PSD3, ERRFI1, RPL19, MT2A, PYGL, CAPRIN2, WWTR1, KRT18, ZSWIM6, EEF1G, ATP2B4, STAT1, HSPA8, HSP90AA1, MYH9, PPP1R15A, SPTAN1, ZBTB38, APLP2, HOMER1, RPS12, BNIP3L,
EEF2, BIRC3, LOXL2, KCNMA1, HDLBP, TMSB4X, TXNIP, ASAP1, GOLGB1, MCL1, LDHA, NPAS2, PDIA4, NPM1, BCAR3, EMP1, SOX9, PLEC, JUN, CALR, RGS4, RPL12, PRELID2, NT5E, CAPN2,
TM4SF1, P4HB, RAPH1, CANX, RPS4X, CSNK1A1, PYGB, INTS6, HNRNPA1, PODXL, CXCL8, ARRDC3, NEK10, ADARB1, DTX3L, ANGPTL4, ARHGAP5, HIVEP3, SYNE2, IQGAP1, PHLDA1, TPM3, RPL4, RPS18, RCOR1,
SQSTM1, SPAG9, HMGA1, RPS17, EEF1A1, DYNC1H1, RPS8, HIVEP2, RAP2B, SMAD3, RPL26, RPL7, RPL3, USP9X, SGMS2, RPS27, RUNX1, ASAP2, ABTB2, ZEB1, CEP250, DNAJC5, ACTN1, TAC4, ZMIZ1

Decreased expression (100):
- GAPDH (glyceraldehyde-3-phosphate dehydrogenase)
- GPRC5A (G protein-coupled receptor class C group 5 member A)
- PTMA (prothymosin alpha)
- DLG1 (discs large MAGUK scaffold protein 1)
- POTEF (POTE ankyrin domain family member F)
- SEMA3A (semaphorin 3A)
- WSB1 (WD repeat and SOCS box containing 1)
- TMSB10 (thymosin beta 10)
- IL1RAPL1 (interleukin 1 receptor accessory protein like 1)
- TP63 (tumor protein p63)
- HSPA5 (heat shock protein family A (Hsp70) member 5)
- RPL35A (ribosomal protein L35a)
- SRGAP1 (SLIT-ROBO Rho GTPase activating protein 1)
- EFNA5 (ephrin A5)
- IMMP2L (inner mitochondrial membrane peptidase subunit 2)
- EPHA4 (EPH receptor A4)
- SEMA3C (semaphorin 3C)
- RBM25 (RNA binding motif protein 25)
- ZNF292 (zinc finger protein 292)
- ZMYND8 (zinc finger MYND-type containing 8)
- TNS3 (tensin 3)
- NUCKS1 (nuclear casein kinase and cyclin dependent kinase substrate 1)
- PTK2 (protein tyrosine kinase 2)
- WDR45B (WD repeat domain 45B)
- PNISR (PNN interacting serine and arginine rich protein)
- RTN4 (reticulon 4)
- NFAT5 (nuclear factor of activated T cells 5)
- WARS1 (tryptophanyl-tRNA synthetase 1)
- PIAS2 (protein inhibitor of activated STAT 2)
- THOC2 (THO complex subunit 2)
- KHDRBS1 (KH RNA binding domain containing, signal transduction associated 1)
- SRGN (serglycin)
- SMURF2 (SMAD specific E3 ubiquitin protein ligase 2)
- NPEPPS (aminopeptidase puromycin sensitive)
- MAP1LC3B (microtubule associated protein 1 light chain 3 beta)
- RPS6 (ribosomal protein S6)
- RBM39 (RNA binding motif protein 39)
- FTL (ferritin light chain)
- PPP2R2A (protein phosphatase 2 regulatory subunit Balpha)
- BRWD1 (bromodomain and WD repeat domain containing 1)
- CENPF (centromere protein F)
- KPNB1 (karyopherin subunit beta 1)
- GARS1 (glycyl-tRNA synthetase 1)
- TOP2A (DNA topoisomerase II alpha)
- CD44 (CD44 molecule (IN blood group))
- RAI1 (retinoic acid induced 1)
- TANC2 (tetratricopeptide repeat, ankyrin repeat and coiled-coil containing 2)
- ACTG1 (actin gamma 1)
- ZFP36L1 (ZFP36 like 1 zinc finger CCCH-type)
- ANKRD12 (ankyrin repeat domain 12)
- FUS (FUS DNA/RNA binding protein)
- GNAS (GNAS complex locus)
- KDM3A (lysine demethylase 3A)
- SRPK2 (SRSF protein kinase 2)
- XPO1 (exportin 1)
- COL5A2 (collagen type V alpha 2 chain)
- EPB41 (erythrocyte membrane protein band 4.1)
- HLA-B (major histocompatibility complex, class I, B)
- TMEM123 (transmembrane protein 123)
- GBE1 (1,4-alpha-glucan branching enzyme 1)
- PIK3C2A (phosphatidylinositol-4-phosphate 3-kinase catalytic subunit type 2 alpha)
- ARID4B (AT-rich interaction domain 4B)
- ZNF148 (zinc finger protein 148)
- ERO1A (endoplasmic reticulum oxidoreductase 1 alpha)
- SMCHD1 (structural maintenance of chromosomes flexible hinge domain containing 1)
- ADGRG6 (adhesion G protein-coupled receptor G6)
- RIGI (RNA sensor RIG-I)
- GSK3B (glycogen synthase kinase 3 beta)
- GLG1 (golgi glycoprotein 1)
- GOLGA4 (golgin A4)
- RPS21 (ribosomal protein S21)
- ANKHD1 (ankyrin repeat and KH domain containing 1)
- EHBP1 (EH domain binding protein 1)
- PUM2 (pumilio RNA binding family member 2)
- NAMPT (nicotinamide phosphoribosyltransferase)
- TOP1 (DNA topoisomerase I)
- EIF3M (eukaryotic translation initiation factor 3 subunit M)
- CCNL1 (cyclin L1)
- S100A9 (S100 calcium binding protein A9)
- PRKRIP1 (PRKR interacting protein 1)
- WASF2 (WASP family member 2)
- TOMM20 (translocase of outer mitochondrial membrane 20)
- MAP4K5 (mitogen-activated protein kinase kinase kinase kinase 5)
- SEPTIN7 (septin 7)
- ANKRD28 (ankyrin repeat domain 28)
- NCOR1 (nuclear receptor corepressor 1)
- ALDH7A1 (aldehyde dehydrogenase 7 family member A1)
- TTC28 (tetratricopeptide repeat domain 28)
- MAP4 (microtubule associated protein 4)
- LGALS3 (galectin 3)
- UBE3C (ubiquitin protein ligase E3C)
- FTH1 (ferritin heavy chain 1)
- MATR3 (matrin 3)
- EGR1 (early growth response 1)
- TFDP2 (transcription factor Dp-2)
- SBF2 (SET binding factor 2)
- FBXO11 (F-box protein 11)
- ERC1 (ELKS/RAB6-interacting/CAST family member 1)
- NF1 (neurofibromin 1)
- SPATS2L (spermatogenesis associated serine rich 2 like)
